Organism: Homo sapiens
Source: Enrichr library RNAseq Automatic GEO Signatures Human
Set type: genes differentially expressed between conditions of a GEO RNA-seq study

Up-regulated or higher (250):
ABTB1 ACAD11 ACSF2 AGO4 ALPK3 AMOTL2 ANKRA2 ANKRD13D APBB3 ARHGAP33 ARHGEF40 ARL6IP6 ARNT2 ARRDC3 ARVCF ATF3 ATF6B BBC3 BBS2 BEND3P3 BMF BTN2A1 C2CD2L C5 CACNA1C
CALCOCO1 CCDC13 CCHCR1 CCN1 CD55 CDK5RAP3 CDKN1A CDKN2D CDRT4 CDT1 CIRBP CLASRP CRAMP1 CREB3L4 CREBRF CRELD1 CSRNP1 CUL9 CYTH2 DALRD3 DCP1B DDB2 DENND5A DERL3 DHPS
DNAJB2 DNAL4 DTNBP1 DUSP8 DYRK1B E2F8 EBF4 EIF1 EIF4A2 EMILIN2 EOGT ERMARD FAM174A FAM193B FAM3A FANCE FANCG FBXW4 FGFR3 FKRP FN3KRP FURIN FUT2BP GABBR1 GATA2
GDI1 GOLGA2 GOLGA6C GOLGA8N GRAMD1A GRK2 GTF2IP20 GTF3C3 HACL2 HAUS5 HDAC10 HDAC6 HEG1 HES4 HEY2 HJURP HMGCL HSP90B1 IFITM10 IFRD1 IL16 INO80C INPP5E IQGAP3 IRF2BP2
ISL2 JUND KCTD2 KLF10 KLF11 KLF6 LATS2 LEMD2 LETMD1 LHX3 LMBR1L LRCH4 LRP12 LRRCC1 LSM11 LYSMD1 MAFG MAN2C1 MAP3K14 MAPK11 MED15 MEF2D MEIOSIN METTL25B MGME1
MID1IP1 MIER2 MIGA2 MKS1 MLX MRNIP MSH5 MSX2 MUTYH MXD1 MXD3 MYO19 NATD1 NEU1 NFKB2 NFKBIL1 NHLRC3 NPB NPC1L1 NT5DC3 NUAK1 ORC5 OSBPL5 OSBPL7 OSTN
OTUD1 PAN2 PBXIP1 PCYOX1L PDIA4 PEX1 PEX6 PHF1 PIDD1 PIM1 PIM3 PITPNM3 PLA2G6 PLEKHG4 POLD4 POLR1D PPOX PPP1R15A PPP1R26 PPP2R3B PPP2R5B PRSS23 PTP4A3 PTPN21 PVR
R3HDM2 RASSF1 RBMX RCOR3 RDH10 RELB RELT RETSAT RHBDF1 RIOK3 RNF103 RNPEPL1 RP11-20I23.1 RP11-437B10.1 RUSF1 RWDD2B RXYLT1 SAMD11 SAT1 SEMA4C SETDB1 SHC2 SLC12A4 SLC25A25 SMAD7
SMAD9 SNHG32 SNX5 SPRY2 SPSB3 ST3GAL3 STPG1 TAFAZZIN TAPT1 TBC1D3L THBS3 THG1L TINF2 TK2 TLCD5 TMED7-TICAM2 TMOD1 TNFRSF10B TNFRSF12A TP53I13 TRIM11 TRIM68 TSPAN31 TTC21B TXNIP
UBALD2 UFL1 ULK3 VAMP2 VILL VIM VPS11 WDR31 WNT9A XPC YIPF3 YPEL3 YPEL5 ZC3H12A ZC3H6 ZCCHC7 ZFP36L1 ZFYVE27 ZIC5 ZNF280D ZNF282 ZNF625-ZNF20 ZNF76 ZNF862 ZSWIM8

Down-regulated or lower (250):
AC007040.11, AC008522.1, AGL, AGPAT4, AHDC1, AK4, AKT1S1, ALDH1B1, ALDOA, ALKBH8, AMD1, AMER1, ARHGAP22, ARHGAP26, ATAD3B, ATP1B2, BCCIP, BNIP3L, C14orf132, C1orf21, CAD, CAMKV, CAVIN1, CCDC69, CCDC86,
CFD, CHD3, CHKA, CHML, CICP14, CITED2, CLASP1, CNTNAP2, COL1A1, COMMD5, CWF19L2, CYBA, DBNDD1, DDIT4, DDN, DHX37, DIDO1, DNAJA1, DOLK, DUXAP9, DYRK2, EDARADD, EFNA3, EGLN1, EGLN3,
EIF5A, EIF5B, EPB41L1, EPPK1, ERGIC1, ETNK1, EYA3, FAM117B, FAM13B, FAM217B, FASTKD5, FHIP1A, FMNL2, FRAS1, FSCN1, FTL, GADD45GIP1, GAMT, GDF11, GLI2, GNAI2, GPATCH4, GPER1, GPI, GPRC5B,
GRIN1, GRWD1, GTF2I, HCFC1, HILPDA, HK2, HOMER2, HSPA4, IARS1, ICOSLG, IDH1, IFI30, IGFBP5, IGSF10, INTS5, IRS4, IWS1, JPT1, JRK, KCTD20, KHK, KIF26B, LDHA, LOX, LRP1,
LRP2, MAP1A, MAP2K3, MATK, MDN1, MOCS3, MROH7, MSI2, MT-CO2, MT-CO3, MT-CYB, MT-ND1, MT-ND2, MT-ND4, MT-ND5, MTARC1, MTND1P23, MYCBP2, NAA15, NAA50, NAV1, NBPF20, NCOA6, NCOR1, NDUFA11,
NHERF2, NID2, NME4, NOCT, NREP, NT5C3B, NUTM2G, NYNRIN, OIP5, PAFAH1B3, PAGR1, PALM2AKAP2, PALM3, PARP1, PDS5A, PFKFB4, PGAM1, PIK3C2B, PIK3R3, PKM, PLCXD1, PNMA8A, POLR1A, POLR1B, POLR2E,
POLR3H, POU3F2, PPAN-P2RY11, PPARGC1B, PPP1R3G, PRDX4, PRELID1, PRMT2IP, PRPH, PSME3, PTPN13, QPRT, QRICH2, RAB30, RAP2B, RAPGEF6, RARG, RBM47, REEP2, RILPL2, RNASEH2C, RNASET2, RND2, RP11-677M14.6, SALL2,
SAMHD1, SBNO1, SEC24D, SEMA6B, SEPTIN3, SEPTIN6, SH3KBP1, SH3PXD2B, SHANK3, SLC16A10, SLC1A3, SLC25A10, SLC25A23, SLC2A1, SLC38A2, SLC39A14, SLC5A3, SLC6A9, SLC7A11, SLC7A2, SLITRK5, SMARCA1, SMPDL3B, SMYD5, SPOP,
SPRY1, SRRD, SSTR2, STUM, SYNGR1, TACC2, TARDBP, TBC1D4, TENT5C, TEX15, TGFBR3, TIMM23, TMEM255A, TPI1, TPM3, TRAPPC5, TRERF1, TRIM25, TSLIG3A, TUB, TUBA1A, TUBA1B, TUBB2A, TUBB4A, TWNK,
TYW2, UBQLN2, URB2, UTP20, VAT1, VGLL2, WDR4, WDR43, WNT8B, XXBAC-BPG32J3.22, YAP1, YY1, ZBTB12, ZBTB24, ZFHX4, ZKSCAN5, ZNF134, ZNF263, ZNF276, ZNF281, ZNF286A, ZNF45, ZNF587B, ZNF770, ZNF81

Set: Brsk2 Brsk1 Kinases Nrf2 GSE139135 1
Study: GSE139135
